Organism: Mus musculus (genes given as human orthologs)
Source: ChEA3 benchmark signatures
Content: genes that go up after a single transcription factor is knocked out, knocked down or overexpressed (GEO study)

Genes (185):
ACAA2, ACO2, ACOT11, ACSL4, ACSL5, ACSM3, ACSS2, ADAMDEC1, ADAMTS18, ADAMTS4, ADTRP, AGPAT2, AHCYL1, ANGPT1, ANO9, AP1M2, AQP5, ARHGAP11A, ATF1, ATP2C2, C1QBP, CASP2, CCDC117, CCNA2, CCNB1,
CCNB1IP1, CD34, CD5L, CDCA7, CENPI, CENPM, CHORDC1, CIDEA, CKS2, CLDN2, CLDN7, CLIC6, CNST, COL9A1, CPT1B, CRISPLD1, CRYM, CSE1L, CSN1S1, CSN1S2AP, CSN2, CSN3, CSTF3, CYP2E1, DECR2,
DEPDC1B, DNPH1, ECHS1, ECT2, EDNRA, EGLN3, EHHADH, ELOVL3, ELOVL4, ELOVL6, EMB, EMID1, EPHX2, ESCO2, ESM1, ETNK1, EXOC5, FABP3, FAM110A, FAM13A, FAM20A, FBL, FGG, FILIP1L, FOLR1,
FOSB, FOXRED1, GALNT7, GBE1, GEMIN4, GM2A, GOT1, GPD2, HAS2, HCCS, HEG1, HEY1, HMCN1, HMGCLL1, HNRNPF, HSD17B12, HUNK, IGHG1, IGLC2, IL1R2, IL5, ISYNA1, ITGB3, ITPKA, ITPR1,
JCHAIN, JPT2, KCNN4, KHDRBS3, KLF11, LALBA, LBR, LIPM, LTF, MAPK1IP1L, MCM7, ME1, MELK, MIER3, MOB1A, MOXD1, MSN, MTCH1, MTM1, MUC15, MZB1, NABP1, NAMPT, NDUFS1, NET1,
NR1I4, NT5DC2, NUF2, OAS3, OLFML2B, OTOP1, OTUD6B, P2RX5, PANK1, PBK, PDHA1, PDHB, PDK4, PDZK1IP1, PFKL, PLOD2, PPBP, PPP1R10, PPP1R3B, PRC1, PRND, RAD51, RNF5, RPS6KA6, RRM2,
SERPINB11, SGO2, SHCBP1, SLC22A5, SLC25A1, SLC25A11, SLC25A13, SLC25A20, SLC27A2, SLC29A1, SLC2A5, SLC35G1, SLC39A10, SLC40A1, SLC43A1, SLC4A4, SLC7A7, SPDL1, TFB2M, TFDP1, TGIF1, TLL1, TMEM45A, TMEM64, TMPRSS13,
TMTC2, TPPP, TUBA8, TUBGCP3, TXNIP, UCP1, UHRF1, UNC5CL, WNT2, ZBTB11

Experiment: RARB KO MOUSE GSE19925 CREEDSID GENE 2999 UP
